Organism: Homo sapiens
Source: Harmonizome dataset LINCS L1000 CMAP CRISPR Knockout Consensus Signatures
Set type: gene perturbation
Association: gene-gene associations by differential expression of gene A following perturbation of gene B
Measurement: gene expression by L1000 assay

Increased expression (249):
LTF, TNFSF10, FABP7, RGCC, MYBPC1, CXCL8, S100A9, S100A7, ANXA1, KRT23, TACSTD2, SLC6A14, DLK1, FXYD3, DKK1, CD59, IKBKE, PI3, AK4, HMGCS1, EMP1, TM4SF1, GABRP, LCN2, INHBB,
MMP7, CHI3L2, KRT15, S100A8, PEG3, MYO1C, TFRC, KRT14, CSTA, ALOX5AP, CDH3, GPRC5A, S100A10, MUC16, CD14, NIBAN1, XIC, REEP5, BCL2A1, EPCAM, MRPS16, KLK10, DRC9, LAPTM4B, SLC16A1,
HSPA8, PITX3, LY6D, LY96, PDE4B, SLN, LPAR6, RSL1D1, PLK2, ACTA2, EGR2, PADI2, CYP4B1, IL32, CLEC2B, SERPINA1, TAGLN2, SLPI, GYPC, DOK5, KRT5, ETHE1, IFI16, NRN1, JUNB,
UBE2E3, C3, SPARCL1, S100A2, CNN3, RNASET2, HOPX, CLDN7, ID3, TMC5, MB, ACTA1, ABLIM1, CAMK2N1, CLDN8, CX3CL1, SLC5A6, ACP6, TSPAN6, IFI44L, CCL20, AKAP12, CSRP3, HTRA1, MAFF,
NEDD9, HOMER1, ARPP19, TARBP1, KRT81, KRT6A, NCOA4, RGS10, FCN1, ITGA6, TFAP2C, GRB7, PSAP, ABCG2, MYL2, IFI27, IER5, TREM1, EDEM3, MYL1, FABP5, PNMA2, KRT17, CHPT1, NES,
SOX9, GASK1B, CFI, RUNX1, KLF6, AQP3, TRIM29, GPR65, IFI44, ZMAT3, CTSH, KCNN4, ASAP1, KLK6, GNAQ, TPM4, SAT1, KLK8, NMD3, LDLR, MMP11, LMO2, SPATS2L, THBS2, ARHGEF6,
MSMO1, VSIG4, TNFRSF12A, LYPD1, SERPINB1, KCNJ2, TNNC2, STOM, DDX21, IFIT3, PRKAA1, CD53, BBLN, MPHOSPH8, IFITM3, EIF5, H2AC25, SRPX2, ZNF706, PTPRZ1, IL1RN, GPM6B, DAZAP2, CANX, TPM3,
TNFSF4, HSPH1, TTN, AZIN1, A2M, NEK7, IFITM2, USP18, ATF3, FZD1, CALML5, RFK, GMFG, CLIC5, MNDA, MYH2, NUDT4, TNNC1, ARID4A, HSPB1, FZD6, KLHL41, MAPK1, COCH, PLEKHB1,
IPO7, CD3D, LAMP3, PHLDA1, BTG3, SELL, ANXA2P2, RPL36, FOLR1, CRK, PLP1, PRKCQ, HNMT, PDZK1IP1, EIF3H, SFN, STAC, DPH5, ASPN, ALDH5A1, ATP6V1C1, BAMBI, CAPN3, CEMIP, IRS2,
LCP2, SLC22A4, MAFB, HACD1, LRIG1, NFATC3, DEPP1, HSPD1, C5AR1, EIF2S3, GBP2, TRMT2B, UQCRC2, RPS6KA3, KRT7, PLBD1, PRAME, DNAJB9, RALB, POLE3, SPRR1B, C1QA, PRKCH, CAST

Decreased expression (247):
MAP7 MMP1 HOXC6 TFF1 TFPI2 BLNK LAMB1 SLC3A1 SKIC2 SCG5 HOXC10 SLC38A1 CTBP2 CCL19 RPS4Y1 CPB1 CTSZ CACNA2D2 CGA PDZK1 AKR1C1 CSK RAP1GAP2 PROCR CXCL9
NDRG1 ADAMTS1 DEGS1 CYFIP2 NVL CPT1A AKR1C2 CPS1 TSPAN12 OLFM1 SLC20A1 RRBP1 SPINK1 SLCO4A1 REG1A CEBPA ELN DKFZP586I1420 FBN2 IGFBP6 AKR1C3 SMTN PRKCZ MYRF NBPF10
FLRT3 GNG11 CD40 TBC1D16 SEPTIN10 EHD3 HMGN3 PSD3 IMPA2 ALDH2 CALCA ZMIZ1 PLXNB2 ATP2A3 NAT1 ANPEP FGFR3 PLCB3 SLC4A2 KIAA0930 CFD BEX1 SLC7A8 SETBP1 COL4A3
ADIRF SLIT2 ELAC2 PLA2G2A ARHGAP29 CHGB CA12 MTMR9 NTS INTS1 TBC1D9 PRKACB TMT1A CBX5 APLP1 CXCL14 TMEM176B ALDOB DSE FAM13A LAMA5 SPATA20 GRB14 INPP5A FBXO2
ENPP1 DACH1 BCAT2 NFATC4 TARDBP CTBP1 ZBTB18 NOTCH2 STUB1 DDX39A GALNT11 MAOA KDM5D FOXO4 CDC7 CCL21 REEP1 PTPRD PIAS3 SUCO MOK RERE PAN2 ZBTB20 MYBL2
CLU TPSAB1 ADCY1 HOXC4 AOX1 EIF4G3 CDC20 SEPTIN2 PLCB4 ANKRD11 WDR6 L1CAM SH3BGRL3 TNFRSF10B TACC3 UGT2B15 MTCL1 PTGDS G0S2 HOXB6 COL4A6 RCAN2 ZZEF1 CLGN LEFTY1
TIMELESS ADCY9 SERPINI1 SPG7 ATMIN MICAL1 INA HMG20B AURKB UNC45A EFHD2 MUC2 BASP1 CDKN1C GNAI1 PHACTR2 PBLD KCNK3 KANK2 TRRAP MAEA SNRNP70 FANCL DNAJC12 MBL2
FOXF1 STK25 LPAR1 BTBD3 APMAP ADAM28 ACAT2 PAFAH1B1 PSMD2 TIMP3 EDRF1 SNRNP200 HMGN5 BRD4 FAM149A SMAD7 BMP6 PNPLA6 ANXA10 PTP4A2 MN1 FOXM1 UPF3A ATG4B SIK2
EXOSC10 ESPL1 HNRNPA1 SEMA6A FAM193A SNX1 RGS5 COL9A2 CNPY3 NISCH ENPP2 GPNMB GPX3 RAD9A PDCD4 CTSK HSD17B4 PCSK1 GOLGA8H SLC19A2 ACSM3 EIF1AY CHD4 SRRT XYLT1
DYNC1H1 GRIA2 GTSE1 MFAP4 HERC2 HMGB3 CDH16 LTBP4 PDE10A CCNF CD320 SEL1L3 LOXL1 ABCA2 FEM1B GUSB USP48 SPAG5 THAP9-AS1 PDE2A BANP C5

Gene set: ESR1
estrogen receptor 1. This gene encodes an estrogen receptor, a ligand-activated transcription factor composed of several domains important for hormone binding, DNA binding, and activation of transcription. The protein localizes to the nucleus where it may form a homodimer or a heterodimer with estrogen receptor 2. Estrogen and its receptors are essential for sexual development and reproductive function, but also play a role in other tissues such as bone. Estrogen receptors are also involved in pathological processes including breast cancer, endometrial cancer, and osteoporosis. Alternative promoter usage and alternative splicing result in dozens of transcript variants, but the full-length nature of many of these variants has not been determined. [provided by RefSeq, Mar 2014] (NCBI Entrez Gene Database, 2099)
Link: https://ncbi.nlm.nih.gov/gene/2099
